Organism: Homo sapiens
Source: ChEA3 benchmark signatures
Content: genes that go down after a single transcription factor is knocked out, knocked down or overexpressed (GEO study)

Genes (435):
NEK7, MCM2, PEA15, COX8A, GNB1, NUPR1, UQCRFS1, GSTP1, UBE2C, NQO1, MRPS18B, UNG, RBMS1, RCC2, HSP90AB1, MRPL15, DDX39B, SRSF2, GOT2, NOB1, PARP1, ASS1, GPX4, UQCRC1, RUMY4,
CKS2, PCBP1, PLOD3, YBX1, YARS1, GPI, JTB, HSPA9, SNRPG, IFITM1, ALDH18A1, NDUFS6, TM9SF2, SLC43A3, GMNN, EZR, GREM1, ODC1, TALDO1, PTGES3, MGME1, ARL6IP1, ARPC1A, UBE2E3, CYP1B1,
WSB2, MCM3, ATP5F1B, EXOSC8, EIF4EBP1, MT1E, ALDH9A1, TMED9, PPP1CC, BANF1, DDX5, USP1, HSPE1, NAP1L1, SLBP, RPL36AL, OAT, DEGS1, ALDOA, SNHG16, HIF1A, ABCE1, PRC1, SURF4, ERH,
EPHA3, MKNK2, SLC25A5, HK1, CHCHD1, ITM2B, SEC24B, CDK4, STK24, SNRPB, LASP1, ERRFI1, LRRC8D, GDI2, AURKA, ARPC2, P3H1, GPX1, TNFRSF12A, PALLD, SLC38A2, RBBP7, PKM, SERBP1, ERLIN1,
EIF3A, ATP5MC3, SEC13, HNRNPAB, MTX1, CFAP20, CD99, CKAP4, EI24, STARD7, CCDC86, PEDS1-UBE2V1, TSPO, RNPS1, IER5, NDUFB4, BCAT1, PPT1, FXYD5, GTPBP4, TMA7, SEC23A, TXNDC12, SSR2, KIF5B,
CCT2, CTSC, IPO5, RAN, ARF4, MRPL33, SGK1, NUP35, PAICS, ADAM9, H3P6, CHSY1, S100A2, CCT3, RPF2, SHLD2, PCNA, MT1X, TMBIM6, ATIC, CERS2, MRPL3, P4HB, DPM1, CAV1,
RAB34, EMG1, HMGN2, ERP29, SLC25A32, PRR11, MAPK6, CYC1, CCNA2, H2AZ1, FBL, HSPB1, RIC8A, ID3, IGFBP4, DAZAP1, COL6A3, SETP4, MSN, VRK1, PPIF, RARS1, TUBB, WDR82, SNRPD3,
SLC20A1, KPNA2, SNRPA, RPL26, RAB13, B2M, CBX3, PTBP1, PRDX1, TMX1, AMIGO2, TRIM28, DKC1, HEXB, EFEMP1, KRT81, TAGLN2, ENOPH1, MT1H, LGR5, SSR3, IFRD2, HMGN1, H4C3, TRMT5,
IFITM3, DYNLT1, DTL, AP2S1, FTH1P5, MT2A, CCNB1, PITPNB, CDC25B, NARS1, TIMM10, CMSS1, LAMC1, UBE2S, NUP85, CCNB1IP1, PTTG1IP, PSMC3, CDC26, CTNNAL1, IFITM2, STIP1, SACK1D, ATP5ME, SAT1,
SET, MLF2, RRM2, TXNDC5, MTHFD2, SPCS2P4, POLR2J, SLC7A5, LDHA, PRPF19, ZNG1A, HDGF, DDX1, THBS1, YWHAZ, MTCH1, POLR2E, UTP4, TOMM5, EIF3CL, PRNP, PTP4A2, S100A11, EIF4G1, CDK2AP1,
LBR, TPX2, PBK, LSM4, RABGGTB, TKT, DDIT4, HNRNPDL, ENO1, GNG10, HMGB2, SRP9, HNRNPK, HNRNPF, SMNDC1, EPHX1, UBE2M, SUPT16H, MCM4, DLST, MCM7, GINS1, C1QBP, SUMO3, PSMG2,
MCM6, OAZ1, DHX15, LUZP6, LAMB1, CDK1, MT1G, HDHD5, AARS1, RNASEK, COL11A1, RCC1, COL4A1, PSMB5, TRMT112, MAD2L1, PSAT1, SEC61G, DDX18, CAPNS1, ANLN, NOLC1, GAS1, DDX21, PFDN2,
DEK, YME1L1, MRFAP1, PSMA4, RTN4, ANP32A, RCN1, S100A10, ETS1, DBI, SLC3A2, FEN1, SERP1, EIF1, PSMG1, UCK2, UHRF1, PRDX4, COL4A2, EIF2S3, IER3, TYMS, PTTG1, H3-3B, COL5A2,
SHMT2, NXN, IGFBP3, TMED2, CDCA4, EMP3, RHOC, HAT1, NME4, HSPA8, ID1, UAP1, DUT, PTMAP5, SSRP1, PLP2, WARS1, G0S2, MORF4, ZFAS1, ARPC1B, CCN1, SHCBP1, PRMT1, RRM1,
MELK, ANP32B, EIF5, SEM1, ANXA2P2, MRPL37, GARS1, EBPL, CKS1B, MORF4L1, PTMA, CSE1L, KRT14, NIPSNAP2, CNBP, ZIC2, FRMD6, TMTC1, MT1F, SEC31B, PA2G4, KDELR2, MRPS6, BUB1B, RHOA,
NAE1, GLRX2, NUSAP1, TUBB4B, GHITM, CALU, PHGDH, IER2, EFTUD2, RACGAP1, MT1HL1, NUCKS1, TUBA4A, ASNS, EIF4H, ATF4, HSPA5, NPM3, UBA2, SEC11A, GTF3C6, ANXA6, STUB1, CLIC1, ZWINT,
FH, PRELID1, EXOSC5, MGST1, PFN2, COL8A1, PLOD2, RFLNB, DDX39A, IARS1, RPL7L1, CTPS1, PSMC1, EIF5A, KPNB1, RRP1B, RPN2, MEIS2, NUP107, FABP5, HACD3, PCLAF, CBX1, LMNB1, CEBPB,
NOP58, PUS7, SERPINH1, BASP1, NOP10, TJP1, XPOT, RNPEP, PDAP1, AFG3L2

Experiment: NR4A2 OE HUMAN GSE58475 CREEDSID GENE 1431 DOWN
